Gene list: BRD-A19633847_PERHEXILINE MALEATE_HEPG2_6.0_h_10.0_um
Species: Homo sapiens
Database: Harmonizome dataset LINCS L1000 CMAP Signatures of Differentially Expressed Genes for Small Molecules
Set type: small molecule perturbation
Association: gene-small molecule associations by differential expression of gene following small molecule perturbation
Measurement: gene expression by L1000 assay

Increased expression (91):
- MTSS1 (MTSS I-BAR domain containing 1)
- PRSS8 (serine protease 8)
- ZNF277 (zinc finger protein 277)
- ZMIZ1 (zinc finger MIZ-type containing 1)
- IFRD1 (interferon related developmental regulator 1)
- LRP10 (LDL receptor related protein 10)
- CLCA1 (chloride channel accessory 1)
- CA12 (carbonic anhydrase 12)
- DACH1 (dachshund family transcription factor 1)
- AKR1B10 (aldo-keto reductase family 1 member B10)
- TRIB3 (tribbles pseudokinase 3)
- TRAF5 (TNF receptor associated factor 5)
- 1060P11.3
- FBXO11 (F-box protein 11)
- PXDN (peroxidasin)
- AARS1 (alanyl-tRNA synthetase 1)
- IGFBP2 (insulin like growth factor binding protein 2)
- FDFT1 (farnesyl-diphosphate farnesyltransferase 1)
- SEL1L3 (SEL1L family member 3)
- MUC2 (mucin 2, oligomeric mucus/gel-forming)
- PFKM (phosphofructokinase, muscle)
- PAX5 (paired box 5)
- HMGCR (3-hydroxy-3-methylglutaryl-CoA reductase)
- TXNIP (thioredoxin interacting protein)
- SMAD7 (SMAD family member 7)
- MSX1 (msh homeobox 1)
- DDIT3 (DNA damage inducible transcript 3)
- BNIP3L (BCL2 interacting protein 3 like)
- HPCAL1 (hippocalcin like 1)
- FBN2 (fibrillin 2)
- SGCE (sarcoglycan epsilon)
- CD55 (CD55 molecule (Cromer blood group))
- AKR1C1 (aldo-keto reductase family 1 member C1)
- ELOVL5 (ELOVL fatty acid elongase 5)
- OPTN (optineurin)
- SPRED2 (sprouty related EVH1 domain containing 2)
- MARCHF6 (membrane associated ring-CH-type finger 6)
- ARHGEF2 (Rho/Rac guanine nucleotide exchange factor 2)
- AKR1C2 (aldo-keto reductase family 1 member C2)
- FOXO4 (forkhead box O4)
- HMGCS1 (3-hydroxy-3-methylglutaryl-CoA synthase 1)
- ASNS (asparagine synthetase (glutamine-hydrolyzing))
- LGALS1 (galectin 1)
- MYO1D (myosin ID)
- ZBTB18 (zinc finger and BTB domain containing 18)
- FADS1 (fatty acid desaturase 1)
- TNFSF10 (TNF superfamily member 10)
- KLHL24 (kelch like family member 24)
- H1-0 (H1.0 linker histone)
- BASP1 (brain abundant membrane attached signal protein 1)
- RHOQ (ras homolog family member Q)
- EIF2AK3 (eukaryotic translation initiation factor 2 alpha kinase 3)
- DNAJC12 (DnaJ heat shock protein family (Hsp40) member C12)
- CDKN1C (cyclin dependent kinase inhibitor 1C)
- ZNF91 (zinc finger protein 91)
- CLDN3 (claudin 3)
- NRCAM (neuronal cell adhesion molecule)
- MVP (major vault protein)
- AKR1C3 (aldo-keto reductase family 1 member C3)
- PTPRD (protein tyrosine phosphatase receptor type D)
- HERPUD1 (homocysteine inducible ER protein with ubiquitin like domain 1)
- SERPINE2 (serpin family E member 2)
- TUBB2B (tubulin beta 2B class IIb)
- PKIG (cAMP-dependent protein kinase inhibitor gamma)
- PNMA2 (PNMA family member 2)
- TUBB2A (tubulin beta 2A class IIa)
- ACKR3 (atypical chemokine receptor 3)
- CDK14 (cyclin dependent kinase 14)
- SLC2A6 (solute carrier family 2 member 6)
- CCNG2 (cyclin G2)
- NFIL3 (nuclear factor, interleukin 3 regulated)
- ARMCX1 (armadillo repeat containing X-linked 1)
- DDIT4 (DNA damage inducible transcript 4)
- PCSK1 (proprotein convertase subtilisin/kexin type 1)
- SPINK4 (serine peptidase inhibitor Kazal type 4)
- WDTC1 (WD and tetratricopeptide repeats 1)
- APOD (apolipoprotein D)
- CLIC4 (CLIC family member 4)
- DEFA5 (defensin alpha 5)
- CHGB (chromogranin B)
- VEGFA (vascular endothelial growth factor A)
- SI (sucrase-isomaltase)
- HSPA13 (heat shock protein family A (Hsp70) member 13)
- INSM1 (INSM transcriptional repressor 1)
- HMOX1 (heme oxygenase 1)
- MGLL (monoglyceride lipase)
- ICAM1 (intercellular adhesion molecule 1)
- SRD5A1 (steroid 5 alpha-reductase 1)
- SOD2 (superoxide dismutase 2)
- IDI1 (isopentenyl-diphosphate delta isomerase 1)
- DEPP1 (DEPP autophagy regulator 1)

Decreased expression (44):
RRS1, ATF5, SUV39H1, IL1RN, CCN1, KRT17, ACTA2, NME4, TLCD3A, CHMP4A, RGS4, FABP5, COL3A1, SLC25A15, POSTN, S100A2, HOPX, COL5A2, MYD88, POLR1G, ANXA1, SLC4A4, STEAP1, OBSL1, EMP1,
ISOC1, S100A8, CTSH, RCN1, RNF128, SORD, MYO5C, PIR, GPRC5A, CDC25A, DDX21, TM4SF1, PON2, KRT13, GRWD1, KRT19, COL6A3, LYZ, SLPI
